# SUPT20H

Organism: Homo sapiens
Source: Harmonizome dataset LINCS L1000 CMAP CRISPR Knockout Consensus Signatures
Set type: gene perturbation
Association: gene-gene associations by differential expression of gene A following perturbation of gene B
Measurement: gene expression by L1000 assay

suppressor of Ty 20 homolog (S. cerevisiae).  (NCBI Entrez Gene Database, 55578)

Increased expression (249):
GATM, SIRT3, COL5A2, CBX1, CCNG2, ENPP2, GULP1, IMPA2, PGAM1, SERPINB2, CD81, PSD3, MXRA7, CHKB, SNX11, CITED2, AKAP12, PKM, TUBB2A, RCAN1, STC2, CA2, PDZK1, PLAU, SLC3A1,
EGR3, RAB9A, PFKP, FXYD2, XIC, CCNA2, TFPI2, NDRG1, GLUL, CAV1, BICC1, EREG, RIMS3, SLC38A1, DNMT3A, PENK, GPR137B, ANPEP, TRIM22, FSTL1, PFKFB3, RHOB, CTSZ, IGFBP6, CA12,
ADAMTS1, STC1, PLS3, ADIRF, THY1, TGIF1, JMJD6, CNN3, COL6A2, MTCL1, HOXC6, LOXL1, GPNMB, COL6A1, CXCL9, DDAH1, ZEB2, GJA1, SYNE3, WASF1, ZBTB18, NUSAP1, PLK2, BAG2, PDP1,
IDO1, KDM6A, GABBR1, PLAAT3, EIF1AX, LYST, COMP, BTF3P11, SPATA20, SLC16A1, CSRP2, MET, ASNS, RBBP7, CDK5RAP3, RND3, PKD2, TYMS, PRSS3, SMS, TPD52L1, TNFAIP6, UPF2, IGFBP5, ABHD6,
PHB1, CAV2, CDC20, JPT1, STK26, H1-0, ARHGEF12, HAL, TMEM176B, PGGHG, MID1, UBA1, CDKN2A, RELB, MID1IP1, PRSS23, OGT, PDCD10, ANO3, CHORDC1, CHEK2, NKTR, DIXDC1, GOLIM4, ENAH,
OGDHL, FKBP1B, OFD1, FNBP1L, SYT1, TMEM47, SGPP1, SPAG9, DMXL2, STAT1, GPI, COL5A1, SPON2, ANXA5, DST, PPP4R3A, EXOSC4, CCN3, LOXL2, EGR1, NUDT11, BHMT2, PDGFD, SLC31A2, S100A2,
YWHAH, CTH, SPOP, ETNPPL, SULT1C2, DUSP2, NLRP2, ZFC3H1, PLOD2, ACADM, ALDH8A1, TYMP, BPGM, SNAPC1, HSPA1A, MIR22HG, UPF3B, DMTF1, HSPA4L, IGF2BP3, ADRB2, NBPF10, VEGFA, FGFR3, ZYX,
G0S2, WSB2, HIC2, CXCL10, ANKMY2, HECTD4, EVL, OLFML2B, DEFB1, ZDHHC17, MT1G, LUC7L3, KIAA0930, WDFY3, ACBD3, GRB14, DDN, EGLN3, DLG1, NAV3, GZMB, FHL2, CTSL, RBM25, TAP1,
RALB, HK1, DDX3X, FADS3, PROCR, VCAM1, RIDA, ARPP21, SPRY2, NPEPPS, RACGAP1, RSRC2, CHAC1, TCL1B, BHMT, SACS, LTBP1, TPSAB1, CENPX, SULF1, ISG15, MPC2, NARF, NFKBIE, GCH1,
HGF, ZRSR2, TPBG, PUDP, NPTN, MMP12, CBX6, STK39, CYB5A, VDAC1, ALDH7A1, KPNB1, NHS, RAB23, AXL, CCL4, EVA1B, TBL1XR1, SIAH2, SYBU, PON2, APOBEC3G, BIK, ASPA

Decreased expression (250):
GNAS LGALS13 A2M MSLN GAPDH FABP4 MRPS16 C3 CASP10 USP7 SYNM GIMAP6 SLPI CXADR MYH11 DLK1 LCP1 EPCAM SCGB1A1 CYP4B1 GPX3 COG7 SRPX CD48 IKBKE
GABRP AQP3 ARID4A PROM1 HEY1 PDLIM3 SPARCL1 HLA-DQA1 PEG3 CLIC5 SOX11 ATP5F1E PODXL RPL36 TNFSF10 GMFG ADH1B CDH3 ANOS1 INAVA LGALS3BP ABLIM1 FCGBP TRIM14 KDM5D
TM9SF3 LCN2 SSR4 C7 KCTD12 BMP7 MUC16 TIMP4 EIF1AY ICAM2 FRZB CCR2 ACTG2 SELL PLN NDUFB1 SPOCK2 JCHAIN FAM30A FOLR1 PBX1 ID1 AQP1 SERPINA3 RGS10
NELL2 RPS4Y1 HBB FXYD5 DEPP1 RGS1 LINC00623 IMPDH2 KRT7 BHLHE41 RSL1D1 MGP DCHS1 GIMAP4 ACYP2 TRMT2B ATRAID SFTPD LPAR6 RTN1 PHF20 SCUBE2 TNFRSF17 HOPX ARHGAP15
TMEM255A IL27RA DES CDH1 CES1 SLCO3A1 CLEC2B PDIA3 CPVL OXTR PTP4A3 ADGRF5 SMAD2 KLRB1 SCGB2A1 CHI3L2 SORL1 CTNND1 EMP2 LSM5 GPC3 PRSS21 RBM34 TNNC1 EFNA1
PIP5K1B RGCC MECOM TRAT1 FBLN5 COQ8A ITM2A COX7A2 PYCARD CD300A ACAT2 MMP7 CD52 MYH10 PLLP ZFP36L2 CTSE ESR1 PADI2 TLR5 ATP10B SELPLG S100A8 RPS17 GALNT6
TRIM16 NPIPB3 AMPD1 CCNG1 EN1 FZD10 TM4SF1 MSMB DPYSL3 CYBA ARHGEF3 RPS25 NFASC F5 EPRS1 FABP1 CD36 DUOX2 NKX2-2 UXT SNHG32 DOK5 TIMM9 RPS14P3 ELF5
SPON1 RNASE6 ERP44 GIMAP5 CALB2 KLF5 SULT1A1 FMO2 TXNIP ITM2C DDX3Y PMP2 PDGFRA PRKCQ ADIPOQ TMEM204 SLC39A8 S100P VWF ELOB POMZP3 AP1M2 CLDN3 MEF2C ATIC
RGS5 CYTL1 ATP5MC2 CPNE1 MIA TRAF3IP2 IGSF1 CLDN5 SCD NEDD9 LYPD1 TRIM36 RPL12 LTF FAM107A FZD1 LAPTM4B RNF144A KARS1 TXNDC9 HIGD2A ACSL5 MAP2K5 EIF5A SLC26A2
SPCS3 SF3B5 NPTX2 CUTA GSTO1 SPARC ERGIC3 SUSD4 FAU SLC44A4 NDNF DMBT1 CYP27A1 TAL1 CDH5 AKR1C2 CD34 SDC1 FABP7 CCL20 BEX3 PABPC3 CRELD2 DDIT4 OLFM4

Link: https://ncbi.nlm.nih.gov/gene/55578
